Organism: Homo sapiens
Source: Harmonizome dataset NIBR DRUG-seq U2OS MoA Box Gene Expression Profiles
Set type: drug perturbation
Association: gene-drug perturbation associations by differential expression of gene following drug perturbation
Measurement: gene expression by RNA-seq

Increased expression (905):
HSPA1A, UBC, MMP1, CRYAB, SQSTM1, FTL, PRR9, HSPA6, DNAJB1, UBB, EIF1, SPINK1, PSMB7, RACK1, HSP90AB1, PSMB4, ZFAND2A, SOD1, UPP1, TIMP1, CLU, HSPA1B, EEF1D, KRT34, PFDN5,
RPLP1, TMBIM6, HSP90AA1, UBA52, KRT6A, BLVRB, RPS9, CXCL8, RPL19, ATP6V0B, PSMB3, MMP10, PRDX5, IL1A, RSL24D1, RNF181, NDRG1, RPLP2, PSMC4, TPT1, MAP1LC3B2, OCIAD2, GABARAPL1, RPS4X, UFD1,
EIF3K, ATF4, RPL37, ESM1, CD44, RPS2, RPL12, EIF3L, EMC3, RPL4, MAFG, SLC3A2, RPL23, GSTO1, HSPA8, NOP53, RPL15, CXCL3, RPL32, MMP3, FTH1, NBEAL1, MRPS15, DYNLL2, RPL9,
PSMB2, PSMD2, PSMC5, SRGN, SPRR2D, CCL3, SFTPA2, PLEKHB2, GADD45A, FAM241B, SLC25A6, GSTP1, SELENOK, WIPI2, GHITM, SERP1, RPS18, WBP2, OSER1, DCDC2C, MAFF, HSPD1, ARRDC4, MAP1LC3B, RPL29,
RPL30, LY96, RPL8, DDIT3, RPS6, HSPB1, COX6B1, RPL27A, ERGIC3, RPS13, RPS19, HMOX1, GLRX, BAG3, PPY, NME1-NME2, RPL35A, TXNRD1, DNAJA1, PSMD4, RPL28, RPL11, EEF1B2, DUSP12, DNAJA4,
HBA2, RPL7A, RNF114, ATP6V0E1, TUBA1C, PLAUR, NXF1, RPS5, RPL3, PPP1R15A, MLLT11, SLAMF9, HLA-A, RPL38, RNASE1, SPANXB1, RPL35, PEA15, DERL1, SERPINH1, RPS11, NRIP3, COX6A1, NDUFB9, RAB5C,
TAX1BP1, EIF3G, CD63, GAPDH, RPL10A, NAT8, TM4SF1, TUBA4A, RND3, CCL26, NUDT21, PGF, RPL14, TRIM54, COX4I1, FAU, TNFSF9, RPL13A, RRP12, RPS10, UBE2A, KISS1, TRIB3, EIF3H, PSMA5,
POLR2C, JMJD6, GPN1, DDA1, PHLDA2, MRPL21, AP5Z1, SLC38A1, NANS, EIF3F, RPL26, UFM1, HLA-E, CCL20, TMEM217, RALA, HERPUD1, SAP18, RPS16, DEF8, PSMB1, RPSA, RPS15, YRDC, GPX3,
PSMA7, GRN, TUBB2A, RPL7, ADRM1, BRF2, YBX3, PUF60, RPS24, YWHAB, RPS8, SAMD4B, UBALD2, ST13, RPL18, ERCC1, PQBP1, BTN3A3, HLA-C, UBXN1, OSGIN1, ZNF622, SMAGP, YKT6, AEN,
HLA-B, NCOA3, CXXC1, CSNK2B, HGS, JUN, P4HA2, METAP2, UNKL, CASP4, GRB2, RPL6, ABAT, DYNC1I1, HKDC1, EIF5A2, CD40, CYB5R1, XAGE1A, OAZ2, SUPT6H, SOD2, SESN2, NDUFA6, HSPA9,
RPS7, RPL27, HSPA5, AUP1, TSPYL2, ARF4, ACO2, CD55, NDUFB4, FDPS, PSMB6, RBM48, TCP1, DYNC1LI1, MRPL18, NOSIP, EWSR1, B4GALNT1, SUPT4H1, DEDD2, PFDN2, AHSA1, CYTH2, ATG12, BCL11B,
ABL2, SNRPD3, COX19, MLF1, CCND2, ATF3, ZMAT5, PAX5, PLOD1, BID, MAFK, LPXN, DUSP10, CLEC1B, RPL36A-HNRNPH2, SSR4, STX5, SLC2A3, RPS3, EIF2S3, TMEM167B, ETV5, CD59, PRDX1, FOS,
TMEM59, CYLD, BCL2A1, RPL36, MAX, CREBRF, HSPH1, FAM32A, CHRNA9, PISD, PAIP2, MRPL13, EIF3M, POMP, KIAA1217, PDRG1, PSEN1, PELO, NUPR1, IGBP1, PHF1, AAK1, CENPT, MKNK2, BRD2,
KLHL21, RPS23, ZNF581, COX7A2L, ZNF410, IRGM, NDUFB11, RPS21, GSTM3, NACA, PMAIP1, UROD, NAA50, BLOC1S2, RAB35, MED15, NDUFAB1, NDUFC2, DNAJB6, ABHD4, NCF2, KCMF1, TNFRSF10B, TOMM20, DCP1A,
HSBP1, ZFAND5, NME2, CLTB, RPL34, TRIB1, STOM, BCAP31, RPS12, ALDH2, SH3BGRL3, RNF10, HSPB8, RBM42, RAB5IF, SUPV3L1, TRMT112, TMBIM1, HMGCS1, GGT1, SSR3, GTF2F1, FLNC, SRXN1, ARL8A,
LRRFIP2, GADD45B, SLC7A11, ADM, UBFD1, ALOXE3, CCL2, COPA, IFT20, TOMM22, CPEB4, CLINT1, YPEL5, RPP21, BAG1, LY6K, CD300LB, CD164, POFUT2, STK17A, PRR13, SYNJ1, CPA2, SELENOM, TOM1,
RPS3A, RPS27, ANKRD39, SKP1, MXD4, NHSL2, EXOSC1, TXNL4B, NDUFA12, LGALS3, SPNS1, ZNF90, TRIM26, UBL5, IER3, PSMC2, MACO1, RHOF, TM2D2, AIFM2, TNFRSF12A, GNG12, PSMA3, GOSR2, RPL5,
NDUFB8, RBM11, ATP6V1B2, HAP1, VCP, TMCO1, FKBP4, ANTXR2, PPIB, SPHK1, TOX4, EIF4B, LRRC75A, UBAP1, UBQLN1, CLIP3, PSMD13, SCPEP1, AURKAIP1, SERPINA1, UTP4, POLR1D, RND1, RBP4, RELT,
CCN2, RAB13, LGALS8, CSF2, EIF5, MBOAT7, PIM3, TJP1, ITGA2, ANKRD1, APOE, PTRH2, MED31, MYC, IL11, KLF6, CARD19, DST, ATP6V1G1, FXYD5, MOSPD1, RHBDD3, GLRX3, BIN3, CTSD,
PLEKHO2, SERINC3, CRTC2, SERF2, SERTAD1, NUFIP2, NUCB1, SURF4, SCG5, BUD31, LETM2, UNC119, C1orf50, SPATS2, AP4B1, SYPL1, ZNF114, MSN, TAF13, PRCP, OSBP2, ZNF277, ZNRD2, YPEL2, MOB1B,
RAB3GAP1, ZNF547, RPL17-C18orf32, CHGA, HMGA1, RBM27, MAPK10, GDI1, WASHC2A, SERPINB8, SYF2, NFKBIL1, S100A13, SPANXA1, SAT2, ABTB1, NGFR, RPL23A, HSPE1, CWC15, B4GALT3, EEF1A1, CHIC2, METAP1, COL11A2,
EAF1, RBM19, WBP11, DYNLT3, RIOK3, UBE2D2, NFKBIZ, PSMA2, PLEKHM1, PSMA1, CERS6, ATG13, OAZ1, TNFAIP3, TMEM208, HBP1, THSD4, PSMD14, HINT1, SUN3, MRPL35, NSFL1C, NDUFAF2, SMURF1, UBE2M,
TPD52L2, ISG20, FLYWCH1, EXOSC4, SCN4A, TXNL1, SMOX, GPATCH3, CALCOCO2, UBE2Z, ILRUN, PITHD1, TESK1, GABARAPL2, FRG2, ITCH, HYOU1, VMA21, RPS15A, PLEKHH2, MRPS6, NAV3, PPP2CB, GFPT2, MFAP5,
PCYT1A, MFGE8, COA6, BYSL, NR4A1, NOP2, B3GNT5, LRP10, TMEM64, MFSD2B, IFI27, GPRC5A, RPL22, NKIRAS2, PLIN2, ANKLE2, MRNIP, ZNF484, EIF1AD, NEDD4L, ELOB, BEST1, MYH14, HPCAL1, KPNA6,
CT45A5, RPS27A, ZDHHC9, TMOD1, BNIP1, MED10, RHOB, SF3A1, TAF4B, CCDC32, TECR, LAMA2, RAB8B, LRRFIP1, NIPAL3, DDOST, NDUFA10, MSX1, GLIPR1, FXR2, GK, HEXA, PNO1, GOLGB1, SAR1A,
COX5B, TXN2, TMTC1, PLK3, HUWE1, CERS2, BAK1, RCAN1, UQCRH, ATP6V0D1, NFXL1, FOXF2, SGK1, LTBR, OSBP, MED6, TMED5, AKR1C3, ZC3H12A, GRK2, S100A11, RPL21, ULBP2, ELOC, DAND5,
CSRNP1, FCHSD1, BCL2L2-PABPN1, STARD3, PLAA, SLC35H1, RAMACL, MICA, PPFIBP1, GPATCH2L, AMFR, SULT1A2, RAB22A, MRPL32, CNIH1, KIAA1191, RORA, C8orf88, ALKBH6, TENT5C, NFKBIB, CDKL5, PI4K2A, SLC25A26, AAR2,
SAP30L, SPRED3, PAQR3, GOLGA2, SNX3, YWHAG, CLDND1, FOSL1, SSR2, DGKI, OLAH, EIF3C, NRBP1, GNA12, RAB11A, ZNF280A, RPL39, SPSB3, HCCS, CALCOCO1, CIB2, CCT3, SLC41A1, SYNE4, CCDC28A,
CRYM, BRSK1, COPS2, CYSTM1, C12orf43, MPZL3, DESI2, MOB2, SH3BP5L, IMP4, KRTAP2-3, PSMA6, RPL18A, SNX11, LAMTOR3, SNAI1, RAB7A, RNF25, ZNF593, XAGE5, C1orf52, CTSB, SPANXN3, CLK3, CREM,
SLC25A21, DPCD, TPTEP2-CSNK1E, POLR3E, AZIN2, ATF6B, PHB2, RUSC2, ZFAND3, NFAT5, WDR45, FUBP1, ARID3B, GMPPA, SRP14, NAA30, MKRN1, TSLIG2, CHORDC1, GGNBP2, CSDE1, ASB7, M6PR, CIAO2B, MAGEA2B,
DDX39A, GCLM, SLC25A38, PROCR, OGA, AAMP, HSF1, FERMT3, RBM22, ASB6, SDE2, METTL18, PDLIM4, DBNDD1, KIZ, CNEP1R1, NFASC, ABCB1, MTX1, SLC7A5, GTF2B, RNF7, DDX5, SEL1L, LAMP1,
RPL31, RUVBL2, GNG2, BTG1, ZNF480, GID4, CHST11, ATP10D, RNF14, LSM11, TFG, PI3, UPK3BL1, RFPL4A, EGFL7, FLNB, ICAM1, OSBPL2, DLGAP3, CCT8, ATG14, ATP5MC2, NQO1, COX5A, IKZF5,
TIPARP, ETV3, PPP6C, SMIM15, UBE2K, STK40, TEPSIN, SEC61B, TLE3, SRRT, CIB1, EEF2, IST1, AFF4, RNF6, ZCCHC17, CAMLG, ZDHHC18, EGFR, KRT16, SPRR2A, RTN3, RNASEK, TANGO2, RBM4,
POLR3D, SNX29, SYP, CSGALNACT2, APP, ADIPOR2, BRD1, SPATA2, YY1AP1, YIPF6, THOC5, NQO2, TARS2, ATP6V1E1, EFNB1, PRMT5, VPS41, TMEM170A, KPNA1, RHEBL1, SECISBP2L, COPS5, ATP1A4, SCARB2, SLIT2,
PLEKHA4, ARF1, HSPA2, CTU1, BMP2, DPH3, ADAM17, INPP1, WASF2, SLC38A7, TSPAN9, TDP2, TIPRL, KHDRBS3, GUCD1, SMN1, MAP3K3, DNAJB11, DNAJA2, PDLIM5, VCAN, SLU7, NDUFA11, MCFD2, EMG1,
SETX, UFC1, ZBTB43, CHRNA5, TIMP2, SEZ6L2, OAF, PABPN1, CTSA, RB1CC1, ANKRD11, RAB21, EPAS1, ZFYVE1, BNIP3L, DCTN5, MXD1, GANAB, SPX, PI4KB, NSA2, NUMB, UBE2B, ZNF701, NFIL3,
SEC11A, LRRC37B, RGMB, E2F3, ANKRD49

Decreased expression (1507):
DHRS2, DTYMK, TPM1, CLPTM1L, HDGF, BIRC5, KRT80, PDLIM1, PCLO, ID3, TMSB4X, STMN1, ZNF580, DDB2, TACC3, MAGED1, CDC20, TUBB, FEN1, EDN2, UBE2C, PIF1, TOP2A, CENPM, RRM2,
HNRNPD, MELK, ID1, SIVA1, HJURP, AP1M2, CDCA3, SLC35B2, CAV1, KIF20A, ARHGEF40, PXMP2, TROAP, CCDC85B, NDN, MCM3, JPT1, TEDC2, CENPA, HAPLN1, CDKN3, PSRC1, POLR2L, NEK6, COL1A1,
FHOD1, ZNF404, LOXL4, PIMREG, CCNB2, MYEOV, SERTAD4, RAB34, UCP2, AURKA, NIPSNAP2, IRS1, CDK4, WWC3, ANXA8L1, APOBEC3B, ZBED11, THY1, CAVIN1, SF3B5, RNF187, CBX2, KNSTRN, ACKR3, DNAJC9,
ZNF749, AURKB, LMNB1, EID1, CXCL14, TRIP6, ALOX5, MXD3, PDXK, LAMTOR4, SLC33A2, PGP, TUBG1, DMAC1, SDC1, HAGHL, ICMT, NDUFAF8, POP7, PLEKHG3, JTB, AFG3L2, DNMT1, SYNPO, CDCA8,
MRPL57, LAGE3, CENPF, CMTM3, POLA2, PAQR4, ACOT2, PLAC8, ARHGEF39, SNX5, TXNRD2, NF2, SERBP1, KIF2C, ANP32B, RTL8C, TMEM223, TFDP1, EIF4E2, NCBP2AS2, FADS2, PLCXD1, CTSC, AKR7A2, CCDC9B,
PARP2, MTHFD1, REXO2, NAT14, PTGES2, GINS2, KREMEN2, MCM6, LDHA, IMPA2, PFKP, BMP4, TCP11L1, YWHAH, ECH1, SDR39U1, SAC3D1, RUSC1, PHF19, PCIF1, ARID1A, CDCA4, C22orf39, UQCC3, SRMS,
AMIGO2, FXYD6-FXYD2, AKIP1, TPX2, RTL8A, PNMA6A, ANAPC11, PTMA, MECR, SOX12, MN1, HSD17B8, S100A2, DMKN, RBFA, ANAPC5, DPYSL3, UBL4A, MARCKSL1, VOPP1, PBK, TSTD1, MRPL14, PLXNB2, PET117,
MCM7, MRPS34, FES, PCLAF, KIFC1, ITGAE, MAGEF1, RUVBL1, ANXA10, GALE, AHNAK, PPP1R13L, ZBTB25, CALM2, FJX1, PMEPA1, COX8A, HIRIP3, P3H4, DAG1, ACOT1, SPSB2, C1orf53, MTLN, GTSE1,
TRIP13, TGM2, MT1E, DLGAP5, KIF18B, TCFL5, VPS72, ZWINT, GSTM4, RBP1, MYL6, KIF22, CHD4, RPP25L, SAMD1, CKLF, EDIL3, DUT, CDKN2C, KIF4A, CZIB, RAB7B, CKB, CDC25B, LRIG1,
P4HTM, METRN, SPAG5, RCCD1, MAB21L4, BUB1B, PPDPF, SACK1D, UQCR10, EBPL, TIA1, ARL4C, NEURL1B, GPC1, CISD3, JUND, TMEM179B, CDK1, TSPAN4, HYAL2, F2R, FOXS1, HNRNPA3, LYPD1, CSE1L,
XPC, DYSF, FST, TAF6, DNPH1, AHNAK2, CCDC28B, POC1A, TK1, SPC24, SF3B3, CYB5A, TKFC, GTF3A, TCF19, USP22, NCKIPSD, ANP32A, NDUFS2, RNF34, LMNB2, MKI67, E2F1, DHRS4, TIMM8B,
MICOS10, CNDP2, NEFL, PLK1, UCK2, UBTF, BOP1, ARF5, C1QTNF2, CXXC5, TMPO, HYLS1, ERG28, DPM3, AXL, BEX3, CNPY4, SYTL1, FAM120C, BABAM2, LOXL1, WWC1, MCAM, FOXRED2, NUCKS1,
FAM111A, PEX10, SDHAF3, TRAP1, RNF5, NAB2, FIBP, SERPINE1, TRIM47, TP53I11, XPO1, PIGW, NSD2, MIMS2, NXN, KRT75, SPPL2A, GPX1, SH3D19, IGF1R, GINS1, NTPCR, NCAPD2, ACOD1, NT5C,
LSM7, FBXO9, PTPN18, GSDMD, TSEN34, SYNGR3, CNFN, SUPT16H, VPS28, MOGS, POLR3K, HDDC3, TCEA2, TRIM28, PGRMC2, RNPEP, RFC4, FLOT1, MCM5, GOLM1, ACOT4, ENTR1, BCL7C, DSN1, ADGRE5,
SHCBP1, AP1S1, RASSF7, EIF2AK4, DGCR2, EXOSC6, SNRNP25, MUSK, STK25, NFKBIA, ESPL1, ADGRB2, TTF2, FAM50A, BCAT2, RPL22L1, TXNL4A, MAP4K2, TCF15, CCDC3, TMEM45A, LRRN1, GLIPR2, ATPAF1, DNAJC5,
PRR11, JADE1, SLC25A10, PPP1R14B, LAMA5, GSN, ESYT1, SCRIB, RNASE12, MEA1, TMEM203, COMMD4, HCFC1R1, RHNO1, SERPINB6, PARVB, IMPDH2, TRAPPC1, RBM3, CDCA5, RRP36, FRMD5, GNB1, MGME1, LFNG,
HMGB3, TMA7, SCARA3, DEPDC1, REPIN1, NAE1, ADNP, PKP4, TYMS, TMEM106C, WWOX, RASGRF1, YDJC, TMSB15B, ZCCHC24, PEX39, TMEM147, TMEM25, CUEDC1, OLFML3, FZD2, SMYD2, GPX8, ALDH1B1, BOK,
PRPF19, CPNE1, FADD, PKMYT1, PDLIM2, PPIE, SDC3, OIP5, STUB1, TNNT2, DCXR, SSC4D, CCDC80, PLEKHA8, MVP, ELFN2, CSTB, ILKAP, IRAK1, HNRNPA2B1, THOP1, ARVCF, PDZD2, CNN3, TK2,
FDXR, MRPL17, SPECC1L, CCNQ, NME3, HPS4, GEMIN4, CBX5, POLE, STRA6, SLC29A1, ACAP1, HSD17B4, ZWILCH, PRXL2B, HAUS7, VEGFB, PARP1, CKAP4, KRT8, KRT10, CKAP2L, SDHA, IDH2, PFN2,
TMEM14B, CCNA2, RCOR3, CTXN1, MRPS16, CCDC24, HMBS, NXT1, FSCN1, HNRNPLL, QDPR, RAP2B, DDX19A, KIF23, PARD6G, CCND1, PAFAH1B3, CDC6, IDS, PCBP4, HRCT1, COMMD3-BMI1, EHD2, KCNN4, LACTB,
PTPMT1, ALDH3B1, TBCD, CDC25C, SMAD3, TTLL12, VGF, PACSIN3, SMG9, NDRG3, SEC22C, GNPTAB, RUNX2, DALRD3, CDC42EP3, MAPK12, EEF1A2, ADORA1, B4GAT1, FBXL15, CSKMT, CKS1B, MANEAL, METTL26, RITA1,
TTI1, DENND10, ZMYM3, DNPEP, CMSS1, NUDCD2, SMCO4, MRPL41, PPA1, FAM20C, JMJD7-PLA2G4B, FOXO6, TNNI3, PDGFA, LPCAT4, GAS2L1, ZNF395, SEPHS1, S100A4, ZNF48, KDELR3, STMN3, PGAM5, DEK, PEX11B,
YAP1, DHODH, UNC13D, C19orf81, EFHD2, MANBA, FHL2, ADI1, SEPTIN8, LMNA, LSM4, KIAA0319L, GNAS, C1orf198, TXNDC5, PRC1, ARF3, CRIP2, ATRAID, TAX1BP3, LSM2, EVL, COA5, PLEKHJ1, TPGS2,
SMARCA4, MGMT, AK4, JPH3, TP53, ACTR1B, RAB26, ALDH7A1, IPO4, C11orf68, GID8, C11orf24, NFIB, PTCD1, IGSF9, TMEM186, PPP1CC, NME4, LEPROT, NR1D1, TP73, NMT2, ASF1B, APBB2, MID1IP1,
OXLD1, LSM14B, DIS3L, L1CAM, SCD, NREP, FANCA, LYPD6, GAS6, PIANP, PHPT1, TRIM7, POLD1, FSTL3, TGM1, KDM1A, RMND5B, TCEAL2, MDK, PGM1, MPHOSPH9, PKIB, HENMT1, MYH10, PARK7,
CASTOR1, NDUFAF6, HOXC6, RAD9A, NPPC, CAPN2, SLC2A10, FOXD1, PNKD, RABL6, ERCC6L, HINT2, DAAM2, GNPAT, SLC10A3, KRT81, MFAP3L, FAM156B, NUP62, MPRIP, SH3BP5, COL16A1, LSR, TRIP10, NAXE,
BCAR1, ELP3, ST3GAL5, KANK2, MPC1, DGUOK, AP2M1, PATZ1, PDF, INTS5, AUNIP, AJUBA, PRNP, FMC1-LUC7L2, CAPNS1, SLC25A37, TMEM187, CSTF1, NR2F2, PKP3, LIMK2, COA1, ITFG2, SREBF1, ABLIM1,
DLC1, IFNGR2, JADE2, SHMT1, PAOX, PPM1G, NR2F6, SUGP2, PCBP1, FIBCD1, ERBIN, XRCC3, DCBLD1, COL18A1, MRPL49, BIK, GNG5, DDX54, PHLDB1, CPSF4, SAPCD2, SYNGR2, MICALL1, FKBP1A, TRIOBP,
WDR4, LRRC20, PSMG3, TCF25, UBAC1, DGCR6L, EME1, HES6, SHISA5, RACGAP1, SNX18, SRGAP2, PRAF2, STEAP3, HDDC2, SKA1, DGCR8, FIS1, COG8, CBX1, CAMK1, SYT17, SLC25A15, ANAPC1, NDC80,
DCBLD2, USP4, RGS19, NMU, IRF2BPL, WNT6, TIMMDC1, CCDC102A, SKA2, SEPTIN11, DDX17, DEPDC1B, CYB5D2, RHOBTB3, GMDS, ZDHHC4, HDHD5, SORT1, E4F1, TBC1D5, VKORC1, SFT2D3, RAD51C, HDGFL2, LRRC14,
SUV39H1, LAMTOR2, SHOC1, SNUPN, GRHPR, SLC39A1, PCK2, ROMO1, TRIM58, NLRX1, ANXA3, LBHD1, ZFYVE19, MRPL34, TAF11, FOSL2, RWDD2B, SNX17, SPATA33, UPF3A, RIPOR1, CSDC2, HR, C2orf68, WNT11,
TADA3, CARHSP1, TGIF2, KHK, RECQL4, FOXM1, TUB, RBL1, RAD54L, ACAA2, CHAF1B, TPI1, EXO5, SIX5, ABHD10, CMBL, HMGN1, ABHD14A, SCAND1, GLRX5, MAGEA8, NUDT18, DHRS11, SNRPA, NUDT16L1,
ASL, CEP55, EZHIP, KMT5B, SMARCD3, UQCRFS1, EIF4EBP2, FARP1, POGK, EID2B, P3H3, DUSP28, HMGB2, POLR2I, MLH1, ARHGAP10, C6orf89, LAYN, CALM1, MRPL12, COMTD1, SEMA3B, ZYX, SMARCB1, ELAVL1,
ARL3, ACYP2, MVK, UGP2, GSTZ1, C8orf82, CDCA2, A1BG, TZMP1, NDUFV1, GP6, TRIM56, CYB5R5, MRPS26, NRM, NPPB, SOAT2, SELENOH, ANAPC7, TIGD5, PLEKHG2, CCDC85C, SLC44A2, DDAH2, TMEM14A,
PRAME, ZFP36L2, OGG1, PRDX2, NUAK1, IVNS1ABP, RIPOR2, IFT22, ARPIN-AP3S2, GLI2, POLR2H, ZNF133, MAGEC1, STIL, DCLRE1B, DUSP7, NES, EHMT1, NTHL1, KIFC2, NIN, MOB3B, KIF11, YPEL1, HILPDA,
FN3KRP, NDUFA7, BRCA1, FANCG, TBC1D1, CGB8, ARHGAP11A, SHISA9, ADORA2B, DEAF1, ASIC1, MMP24, ESCO2, NIPSNAP1, FRMD6, FAAP100, KLHL17, KNOP1, SET, GAMT, TRAPPC9, ACSF3, L2HGDH, PLXNB1, QTGAL,
COA4, FAM168B, CPA4, FANCD2, EID2, GALNT2, TMEM60, BDH1, SEPTIN9, MTHFD2L, PDCD7, FANCF, TTC3, PDGFRL, UBR7, MRPL30, GLOD4, TSEN2, TSHZ3, MBLAC1, LMBR1, MPST, ANAPC16, APEX2, ATP5MC1,
CMC4, RNASEH2A, PPOX, FIP1L1, RFLNB, NEK2, KYAT1, AMOTL2, UNG, RIOX1, PLEKHG4, ELOVL6, TSPAN31, NAGLU, USP39, GSTT2, PSMG4, TRMU, SMAD6, SPTAN1, TSPO, ANXA11, ADCK1, CD70, PTOV1,
SLC9A3, HAPLN3, PPIL1, CHAMP1, CHCHD1, WRAP73, AK5, LRTOMT, PACS2, RAN, EIF2S2, ENO3, SLX1B, SLC35E3, BOLA3, IL11RA, MTFP1, TELO2, THAP11, DSCC1, CCDC167, PKP2, POLR1A, GTPBP3, CKAP5,
HOOK2, SLC2A1, TXNDC17, GMPPB, EEFSEC, GABARAP, ZDHHC12, SPRYD4, TAF9, HMGN4, RNF26, UNC119B, PPCS, PSPH, VARS2, MCCC2, TMSB15C, STIMATE, CDK2AP2, COMMD7, WDR3, SOX4, ACYP1, NIBAN2, GNAZ,
LGALS1, PDSS1, SPACA9, MYL9, ADCK5, RBMX, KIF26A, RIOX2, B9D1, BCL2L12, GTPBP6, ECHS1, NUDT2, MRPS11, MAGED4B, ABHD14B, PHLDB2, COQ9, INAFM2, FUT8, BRICD5, NFIA, RAB24, CENPB, GINS4,
CNPY3, ACCS, FTSJ1, ZFPL1, KLHL23, NCAPH, MRI1, MAF, PNMA1, TUBB6, GSDME, HNRNPAB, JPT2, PTTG1, PFDN1, TNS3, MPG, LCTL, ADRA1B, CHLSN, CDCA7, SSBP2, ROGDI, FAM162A, NANOS1,
SCRN2, TGFBR2, CCNL2, ETAA1, TMEM109, GPSM2, CENPP, C5orf46, PIGBOS1, UACA, RAB15, ARLN, LHPP, PER3, PPP1R35, PLCB3, EMC9, ANKRD37, CREB3L4, CXADR, SMUG1, TMEM238, S100PBP, DISP2, UBE2E3,
LMCD1, PAXX, FAM149B1, SRI, HNRNPC, TP53I3, CSTF2T, GCDH, EXOSC7, SLC9D1, IAH1, SLC22A17, CHMP4B, TLN1, THAP4, DYNLT1, TUBGCP4, PLCE1, PLAT, SPARC, BTG2, SH3BP4, SNX7, ISCA2, ARHGEF19,
MACROD1, DTD1, ABHD14A-ACY1, CHTF18, PGM2, POFUT1, ASAH1, MIEF2, RIN1, NEIL3, MAGEA4, PKM, SYT12, SFXN2, PRIM1, HNRNPA0, PINX1, KTN1, ZMIZ1, RNASEH1, RNF138, MNT, ENDOV, PRPF31, KIF15,
COA3, ZNF85, POP5, DDX60L, ADRA2C, MSH6, DDX50, PEBP1, ARL2, SDSL, NTMT1, ST6GALNAC5, BRD3, AMDHD2, ORAI3, RING1, TMEM256, MRTFB, KCTD20, MFHAS1, POLD2, PRR3, COMMD3, PKNOX1, SUPT20H,
TSPYL5, SLC30A9, RIC8A, RHOBTB1, NDE1, TIMCC, MORN1, HMGN3, SCLY, TMEM230, DCTPP1, AP2A1, POMZP3, NABP2, KCNMB4, MED29, GLI4, MAN1B1, PYCR3, HMGA2, UQCR11, TTC8, PRR12, CMC1, STARD8,
RAD23B, IRGQ, VAMP2, CCSAP, ZNF219, SPTB, DCAF16, S100A3, EXOSC2, ZNF514, PRPF4, ABCC4, CMAS, PRICKLE1, SAFB, HNRNPK, CCDC106, NPM3, ITGB1BP1, DZIP1, ARFIP2, KCNH2, NUDT6, MIA3, GCFC2,
DUS2, EI24, FYTTD1, LAPTM4B, STAB1, LOC102724023, SRBD1, TRAIP, DNAJC30, IFI30, STOML1, BCL11A, PRKAR1B, E2F2, PCBD2, N4BP1, SLC38A10, RMI2, NT5DC2, CNN2, ARHGEF1, HNRNPUL2, RNF166, MTG1, COG4,
THRA, PIP4K2B, UBE2D4, THAP8, DYRK1A, IGFBP5, TEX264, BIRC2, PKN1, MRPL24, PXDN, ARMC1, CCNF, LRIG3, WDR90, ZCCHC2, SPACA6, KHDRBS1, ATP11A, PIH1D1, RBBP9, GPR87, SNRPG, PEX2, ANLN,
PHF10, CCDC152, ZNF678, POLR1B, KLHL12, PIKFYVE, ARSI, HADH, CNOT11, HAX1, BLM, TRMT10B, ZBTB42, HMX2, APRT, ANO8, PXYLP1, GLB1L, URB2, CCNB1, PRKCSH, URGCP-MRPS24, USP13, C1orf122, ZHX3,
SCAP, KMT2E, RANBP1, S100A6, HNRNPR, USP48, TUBGCP3, NONO, NUF2, ATP5F1A, TMEM37, RAB6B, SNRPN, NCAM1, VANGL1, IMMP1L, CNBD2, QSER1, ZCRB1, CIAO1, C1QBP, PAICS, STAU2, TGFB1I1, PAF1,
ACO1, GSG1, PALM, CHST14, STRBP, GPT2, FKBP5, RAB40C, KANSL1, MAGEA11, UCKL1, PLPP6, SNAPC5, PYCR1, DCAF12L1, ABCC1, CCDC137, PTP4A3, RILPL1, IMMP2L, NHP2, ARFRP1, PFKL, UBE2I, MOV10,
HMGB1, TSEN54, HOMER2, TLNRD1, MMAB, RABEPK, OCEL1, PLCB2, TNNT1, PRR36, CDH24, EPHB2, SH3BGRL, RFC2, EHD4, UCHL5, LAS1L, GALK1, JARID2, SUOX, UTRN, NELFE, HACL2, TOR3A, THOC6,
SCX, SIGMAR1, ZNF32, HPS6, PCYT2, POLR3GL, SETMAR, SKA3, ATG5, GSE1, PEF1, ZNF316, PRPF8, BACE2, SNRNP35, ITGA3, SCO2, ABHD17C, FAM81A, SCMH1, IMPDH1, ENKD1, CYCS, ANAPC15, ING5,
MYD88, C11orf71, CGNL1, MTUS1, UQCRQ, SPRYD3, MFN1, HNRNPDL, CTDSPL, PDE4A, PPP1R14C, TRIM73, ASCC3, DAXX, MATN2, ERLIN1, LTBP3, BORA, ADO, RRAGA, SDC2, PRICKLE2, MAMDC4, BEX2, SPIDR,
GOPC, TIMELESS, APEH, MRPS18B, EHBP1, MYBL1, PKD1L2, SSR1, MESD, XRCC1, ILDR2, JDP2, MRFAP1, BCOR, MSRB2, SSB, MAP3K6, ZNF469, DNASE1L1, DNAJC8, CHST6, HINT3, UCN, LSM6, OLFML2A,
AP2S1, WDR18, CEP78, APPL1, ZSCAN29, COPS9, ADD1, FUOM, ACBD4, ADAR, PDLIM7, EZR, SAMD10, FAM171A1, RNF135, ANKRD13D, NSMCE1, SSH3, PRSS16, LRRC45, RTL10, SLC2A4RG, PHF6, NUBP2, TMEM134,
TXNRD3, MAD2L1, ADH5, MAGEH1, NUP37, ASXL1, LDLRAP1, MOGAT2, RPUSD2, SSBP4, SLC25A12, ERBB2, CDK6, FZD4, TWF2, REM2, ENC1, HDGFL3, PPP1CA, ATP5F1D, CDK5, THEM4, ASPM, DOK7, PM20D2,
DUS1L, NDST2, WDR5, BNC2, SLC19A1, OBSL1, VPS37C, TRAPPC6A, RLIM, TENT4A, ANKHD1, CDK2AP1, CENPX, UNK, HOXD8, EIPR1, CCBE1, DERA, PAWR, LONP2, ZNF248, PDP2, SALL2, DEPP1, CBX3,
ALDH16A1, ENAH, TRIM27, TTC31, PSMG2, BUB1, NUDT8

Gene list: AC-30-XU83_0.1uM
Dose=0.1uM, Bortezomib, Apoptosis Inducers;Proteasome Inhibitors;Proteasome inhibitor;Caspase 3 Activators;NF-kappaB (NFKB) Activation Inhibitors targeting CASP3, CTRB1, PSMA1, PSMA2, PSMA3, PSMA4, PSMA5, PSMA6, PSMA7, PSMB1, PSMB2, PSMB3, PSMB4, PSMB5, PSMB6, PSMB7, PSMB8, PSMB9, PSMB10, PSMC3, PSMC5, PSMD1, PSMD2, PSMD3, PSMD4, PSMD7, PSMD8, PSMD11, PSMD13, CTRC, PSMB11, PSMA8 (Novartis, 387447)
Link: https://pubchem.ncbi.nlm.nih.gov/compound/387447
